Organism: Homo sapiens
Source: Enrichr library LINCS L1000 Chem Pert
Set type: genes differentially expressed after treatment with a drug or compound
Resource: https://clue.io/

Up-regulated or higher (33):
- IL6ST (interleukin 6 cytokine family signal transducer)
- KNOP1 (lysine rich nucleolar protein 1)
- FRS2 (fibroblast growth factor receptor substrate 2)
- CWH43 (cell wall biogenesis 43 C-terminal homolog)
- DUSP7 (dual specificity phosphatase 7)
- GNRHR (gonadotropin releasing hormone receptor)
- OLFML1 (olfactomedin like 1)
- HUS1 (HUS1 checkpoint clamp component)
- DCAF11 (DDB1 and CUL4 associated factor 11)
- CLASP2 (cytoplasmic linker associated protein 2)
- CD40 (CD40 molecule)
- ANAPC5 (anaphase promoting complex subunit 5)
- PHKA1 (phosphorylase kinase regulatory subunit alpha 1)
- GPER1 (G protein-coupled estrogen receptor 1)
- ADH5 (alcohol dehydrogenase 5 (class III), chi polypeptide)
- DPY19L2P2 (DPY19L2 pseudogene 2)
- ANKRD12 (ankyrin repeat domain 12)
- MAGI1 (membrane associated guanylate kinase, WW and PDZ domain containing 1)
- SMC4 (structural maintenance of chromosomes 4)
- CHRNA2 (cholinergic receptor nicotinic alpha 2 subunit)
- GUF1 (GTP binding elongation factor GUF1)
- PLXNC1 (plexin C1)
- GOLGB1 (golgin B1)
- ALDH9A1 (aldehyde dehydrogenase 9 family member A1)
- ELP4 (elongator acetyltransferase complex subunit 4)
- FUBP1 (far upstream element binding protein 1)
- CD81 (CD81 molecule)
- ADCK2 (aarF domain containing kinase 2)
- SNAP25 (synaptosome associated protein 25)
- SMG7-AS1 (SMG7 antisense RNA 1)
- DDX19A (DEAD-box helicase 19A)
- CALY (calcyon neuron specific vesicular protein)
- PPP1R7 (protein phosphatase 1 regulatory subunit 7)

Down-regulated or lower (47):
- GPC1 (glypican 1)
- FGF14 (fibroblast growth factor 14)
- BATF (basic leucine zipper ATF-like transcription factor)
- TRPM3 (transient receptor potential cation channel subfamily M member 3)
- CPS1-IT1 (CPS1 intronic transcript 1)
- CDH4 (cadherin 4)
- ICAM1 (intercellular adhesion molecule 1)
- ASIC2 (acid sensing ion channel subunit 2)
- CENPS (centromere protein S)
- AAGAB (alpha and gamma adaptin binding protein)
- AQP1 (aquaporin 1 (Colton blood group))
- CLCN7 (Cl-/H+ antiporter 7)
- GNB5 (G protein subunit beta 5)
- NOTCH1 (notch receptor 1)
- DLGAP1 (DLG associated protein 1)
- CBFA2T2 (CBFA2/RUNX1 partner transcriptional co-repressor 2)
- CCR1 (C-C motif chemokine receptor 1)
- ARPP19 (cAMP regulated phosphoprotein 19)
- CA12 (carbonic anhydrase 12)
- HAVCR1 (hepatitis A virus cellular receptor 1)
- URI1 (URI1 prefoldin like chaperone)
- CLPX (caseinolytic mitochondrial matrix peptidase chaperone subunit X)
- HLA-DMA (major histocompatibility complex, class II, DM alpha)
- XBP1 (X-box binding protein 1)
- CHRNG (cholinergic receptor nicotinic gamma subunit)
- EP400 (E1A binding protein p400)
- CD80 (CD80 molecule)
- ASMT (acetylserotonin O-methyltransferase)
- DSG2 (desmoglein 2)
- GMNN (geminin DNA replication inhibitor)
- RGS2 (regulator of G protein signaling 2)
- CACFD1 (calcium channel flower domain containing 1)
- TSKU (tsukushi, small leucine rich proteoglycan)
- ARHGAP28 (Rho GTPase activating protein 28)
- CHRDL1 (chordin like 1)
- CBLB (Cbl proto-oncogene B)
- NAXD (NAD(P)HX dehydratase)
- ARHGAP35 (Rho GTPase activating protein 35)
- COL11A2 (collagen type XI alpha 2 chain)
- ARL4C (ARF like GTPase 4C)
- CST8 (cystatin 8)
- ADSL (adenylosuccinate lyase)
- GMCL1 (germ cell-less 1, spermatogenesis associated)
- ALMS1 (ALMS1 centrosome and basal body associated protein)
- MAPK13 (mitogen-activated protein kinase 13)
- HEMK1 (HemK methyltransferase 1, mitochondrial release factors N(5)-glutamine)
- DTNA (dystrobrevin alpha)

Set: CPC001 HA1E 24H-purmorphamine-10.0
